ZFX_KO_GDS2718_150_mouse_embryonic stem cells
Mus musculus (genes given as human orthologs), Harmonizome dataset GEO Signatures of Differentially Expressed Genes for Gene Perturbations

Study: GDS2718
Link: http://www.ncbi.nlm.nih.gov/geo/query/acc.cgi?acc=GDS2718
Set type: gene perturbation
Association: gene-gene associations by differential expression of gene A following perturbation of gene B
Measurement: gene expression by microarray

Increased expression (235):
PHGDH, JTB, PCDH7, LRIT2, GIMAP1, BIRC7, HAX1, PCDHB15, ITGA1, KLHL6, TRIM27, GEM, GTF2IRD1, SPTLC1, HBG2, GDNF, ADGB, FHL3, SPRYD4, LRRC69, QPCT, SLC16A4, TP53RK, HEMGN, PDLIM4,
NPRL2, RRAD, C1QC, ANKRD10, VGLL3, ZNF524, ARHGAP33, HAAO, RCE1, WFDC1, PTP4A2, ADAMTS6, XTBD1, NSUN5, ZNF239, SEZ6L, ATG13, CCDC28B, NEGR1, STAP1, MAB21L1, NUS1, TMEM178A, CHODL, MAP1S,
PAMR1, RAB1A, PTPN23, CASTOR2, GET1, LDB1, MLKL, PAPSS2, WDR3, SMNDC1, ACOT8, PHACTR1, ADNP2, PEF1, YTHDF3, MMP12, MAFF, BMP2, PLBD2, PCDH17, CPNE2, MYZAP, OR51B4, NUDT1, MANSC1,
KCNC2, ASPN, MSX1, ARMC6, BNC1, MGP, POC1B, PCDHB14, KRAS, AFP, CPEB2, PDE5A, VSIG10, EIF4EBP1, VSTM2A, EIF4E, PSMD11, NPAS3, SPRY3, ZDHHC5, NFIL3, GALNT14, NPAS4, CADPS, PHYH,
AK4, INTS4, SPATA18, PKIA, SAP130, TLL1, KCNK6, PIGS, NHLH2, ARHGAP10, ZNF668, TECRL, OSBPL5, CCNB3, PRM3, FXYD7, HPCAL4, GRIN3A, PMP2, ELP2, ENKUR, STXBP4, CPM, NKAPL, CREBZF,
ZKSCAN1, BTK, TMEM134, CNN1, TNFRSF11B, SYNPR, RYK, MAP3K4, GPATCH11, NNAT, STK32C, ANKRD1, IL15RA, GAK, ITGB8, OLFML2B, TBX22, SP8, FAM3B, RIN3, STMN4, GCAT, KLF11, CP, TFF3,
AZI2, ANGPT1, MRPS22, TEKT3, COL4A6, HSD17B1, MAP3K8, TJAP1, ZNF518B, LMO4, SRPX2, DDX54, PCDHB8, ZNF513, FEZF2, ZNF454, TMEM131L, WNT10B, RCAN2, MPP4, VPS41, UBFD1, TRMT61A, AOC3, PRR5,
MYO7B, SPINK5, ASB14, NDUFS1, RPS6KA4, VIT, HBE1, NOX4, PCDH18, EIF4G2, EIF3M, PGF, ZNF3, CHGB, MEF2C, TIMD4, GDPD2, UCN2, IL13RA1, NAALADL2, ING3, LYG2, VSTM2B, ARFGAP2, CACNB2,
RNF208, PPP4C, HOXC4, RAB20, NUDT12, IFIT2, UBR5, INTS11, MYH7, WFIKKN1, PHLDA1, MMP13, MYO18B, ELOA, IL5RA, HSD17B2, UBXN4, LIPK, RPE, TRIB1, SOCS6, ADAMTS4, FAM20A, CATSPERQ, CBL,
ABCA6, OPTC, CYP4V2, CCDC47, NR2F1, THSD4, ST6GALNAC5, CDK7, VGF, RBM4

Decreased expression (240):
HEXIM2, RNF170, EPHX1, CLEC12B, GTF2F2, TMEM129, KRT32, CEACAM1, GSTA5, CCL3L3, OSCP1, CDC123, MAP2K2, PFKM, GPR101, SF3A3, ZC3H12A, ANPEP, PDC, CSRNP1, ARFRP1, LIPF, MAP10, MUS81, ACVR1C,
ASPH, TRRAP, CCDC89, GTF3C4, PLAC8, LOC100505478, KHSRP, CEP78, BRWD1, HPS4, FBXW10, NINL, FAF1, PSMD14, SYCP2, THNSL2, KCNA6, ZFP30, SLC5A11, USO1, ZNF329, WBP2, DRC5, NAGA, HAUS6,
DCAF11, MRTFB, RASSF9, SOAT2, APOF, ZFTRAF1, TREML1, VAX2, JADE2, NSUN4, TEKTL1, SESN3, OGG1, SELENOO, ADAD1, RREB1, HOXB13, UROC1, MCM3AP, CERKL, PHF1, CLDN3, H19, PROKR1, GPX6,
UBE2N, YES1, LINGO3, GUCY1A2, DOC2A, KLF15, IPPK, DCP2, LCAT, ADCY5, NSUN2, TMPRSS13, APEX2, SCN10A, IL17B, ERBB4, KLHL33, RAD52, MSH4, SIRPB1, PROS1, FGL1, CHMP2A, ARG2, EIF3L,
MACC1, DENND1A, OCA2, BCAR3, LEAP2, ADGRV1, CD69, LRGUK, KRTAP3-3, SCUBE2, NEURL1B, ZNF628, VCP, GPAT2, GPBP1, NFYC, SMPDL3B, NF1, LAMTOR4, PAX1, COX19, RAB9B, SLC15A4, LTK, DNAJC5G,
FEZF1, APOA5, MIEF1, DIS3L, KREMEN1, PRICKLE3, ARID2, RNF7, FEN1, NOXRED1, LIMCH1, BARHL2, ZDHHC9, SLK, KLF10, TRH, TRAK2, ZNF746, PLIN3, SPESP1, GMEB1, TP53TG5, ACBD5, ANGPTL3, OAS1,
TMEM203, ITIH4, SYT16, LAMC2, CCDC146, TSPYL2, KRT81, USPL1, CDX4, TNFRSF13B, VWF, CARD6, MKKS, CWF19L1, EIF4G1, ODAM, TSPYL5, HPN, AKAP12, NMBR, RAB26, ANKRD34B, FLII, SYBU, NLRP3,
CDC50B, ARRDC2, LOC285423, WDR5B, CYB5R5, TAOK1, SPINK8, TMEM169, ERGIC1, DYDC2, ITGB4, NUDT21, CACNA1S, TMEM183A, CEPT1, SLC23A1, PPIL4, RAB44, PSMA4, UMODL1, KCTD16, SNX32, IRX4, SCOC, EBI3,
TMEM121, BNIPL, SLC15A5, ANKRD22, IL20, MYBPC2, SLC47A1, SNCG, VGLL1, SNED1, HOXB5, MYO1F, NIPA2, EDC4, FAM228A, TNF, LOC101928761, CIBAR1, DMBT1, TRIP6, ZNF775, OLIG1, MED27, SLC6A13, TAGLN3,
SEC14L4, ZNF385A, PLA2G5, GRIK5, GEMIN6, MTHFD1L, DRC12, CRLF2, PRSS45P, ATG12, TSC22D4, CREB3L3, PRRT3, BCL2L15, SAPCD1
